BD-04-IN11_10uM
Homo sapiens, Harmonizome dataset NIBR DRUG-seq U2OS MoA Box Gene Expression Profiles

Dose=10uM, 3-Bromo-9-phenyl-5,7-dihydro-10-oxa-5,8-diaza-benzo[a]azulen-6-one, P2X4 Receptor Antagonists targeting P2RX4 (Novartis, 649958)

Link: https://pubchem.ncbi.nlm.nih.gov/compound/649958
Set type: drug perturbation
Association: gene-drug perturbation associations by differential expression of gene following drug perturbation
Measurement: gene expression by RNA-seq

Increased expression (19):
- RPS29 (ribosomal protein S29)
- TMSB10 (thymosin beta 10)
- SF3B6 (splicing factor 3b subunit 6)
- RPS21 (ribosomal protein S21)
- APOBEC3B (apolipoprotein B mRNA editing enzyme catalytic subunit 3B)
- C19orf33 (chromosome 19 open reading frame 33)
- HDAC5 (histone deacetylase 5)
- ZNHIT1 (zinc finger HIT-type containing 1)
- RPL27A (ribosomal protein L27a)
- SUN3 (Sad1 and UNC84 domain containing 3)
- UQCRQ (ubiquinol-cytochrome c reductase complex III subunit VII)
- RPS24 (ribosomal protein S24)
- RPS17 (ribosomal protein S17)
- GBP5 (guanylate binding protein 5)
- TMEM258 (transmembrane protein 258)
- TRIP6 (thyroid hormone receptor interactor 6)
- RPS12 (ribosomal protein S12)
- RPS16 (ribosomal protein S16)
- C12orf57 (chromosome 12 open reading frame 57)

Decreased expression (3):
- CTXN1 (cortexin 1)
- NEURL1B (neuralized E3 ubiquitin protein ligase 1B)
- ATXN2 (ataxin 2)
